Gene list: BRD-K57080016_-666_HEPG2_6.0_h_80.0_um
Species: Homo sapiens
Database: Harmonizome dataset LINCS L1000 CMAP Signatures of Differentially Expressed Genes for Small Molecules
Set type: small molecule perturbation
Association: gene-small molecule associations by differential expression of gene following small molecule perturbation
Measurement: gene expression by L1000 assay

Increased expression (25):
CAST, DMD, SEMA3C, WIF1, CCND2, NPY1R, CCNG1, TMEM158, RAMP1, DDIT4, PPP1R3C, ADH5, SEL1L3, FKBP11, SERPINA3, TCEAL9, TPD52L1, TBX2, MAGEA3, DCN, TSPAN1, 1060P11.3, TMT1A, COL4A5, FGFR3

Decreased expression (59):
- ANXA3 (annexin A3)
- AQP3 (aquaporin 3 (Gill blood group))
- ARG1 (arginase 1)
- ARHGAP29 (Rho GTPase activating protein 29)
- ARHGDIB (Rho GDP dissociation inhibitor beta)
- ASRGL1 (asparaginase and isoaspartyl peptidase 1)
- AZGP1 (alpha-2-glycoprotein 1, zinc-binding)
- BACE2 (beta-secretase 2)
- CD24 (CD24 molecule)
- CD55 (CD55 molecule (Cromer blood group))
- CD93 (CD93 molecule)
- CDC42 (cell division cycle 42)
- CLEC5A (C-type lectin domain containing 5A)
- CTBP2 (C-terminal binding protein 2)
- CTSG (cathepsin G)
- CXCL1 (C-X-C motif chemokine ligand 1)
- CXCL8 (C-X-C motif chemokine ligand 8)
- DCLK1 (doublecortin like kinase 1)
- DPT (dermatopontin)
- DUSP5 (dual specificity phosphatase 5)
- DUSP6 (dual specificity phosphatase 6)
- EFNB2 (ephrin B2)
- FOSL1 (FOS like 1, AP-1 transcription factor subunit)
- H1-0 (H1.0 linker histone)
- HAL (histidine ammonia-lyase)
- HBEGF (heparin binding EGF like growth factor)
- HES1 (hes family bHLH transcription factor 1)
- HSPA6 (heat shock protein family A (Hsp70) member 6)
- ICAM1 (intercellular adhesion molecule 1)
- IER3 (immediate early response 3)
- IGFBP2 (insulin like growth factor binding protein 2)
- INPP1 (inositol polyphosphate-1-phosphatase)
- JAG1 (jagged canonical Notch ligand 1)
- KLF6 (KLF transcription factor 6)
- KRT23 (keratin 23)
- LAPTM4B (lysosomal protein transmembrane 4 beta)
- MAFF (MAF bZIP transcription factor F)
- MAP1B (microtubule associated protein 1B)
- ME2 (malic enzyme 2)
- MX1 (MX dynamin like GTPase 1)
- MYC (MYC proto-oncogene, bHLH transcription factor)
- NAMPT (nicotinamide phosphoribosyltransferase)
- NFIB (nuclear factor I B)
- NGRN (neugrin, neurite outgrowth associated)
- PHLDA1 (pleckstrin homology like domain family A member 1)
- PHLDA2 (pleckstrin homology like domain family A member 2)
- PMP22 (peripheral myelin protein 22)
- PUF60 (poly(U) binding splicing factor 60)
- S100A12 (S100 calcium binding protein A12)
- SERPINE1 (serpin family E member 1)
- SOX4 (SRY-box transcription factor 4)
- SPTBN1 (spectrin beta, non-erythrocytic 1)
- TFPI2 (tissue factor pathway inhibitor 2)
- THBD (thrombomodulin)
- THBS1 (thrombospondin 1)
- TM4SF1 (transmembrane 4 L six family member 1)
- TRIB1 (tribbles pseudokinase 1)
- TRIB3 (tribbles pseudokinase 3)
- VCAN (versican)
